WORTMANNIN
Homo sapiens, PTMsigDB

Category: sites that change under a treatment, curated by PhosphoSitePlus

Proteins with sites that go down (8):
- AKT1 (AKT serine/threonine kinase 1): S473 down; T308 down; PMID 10637513, 15561106, 11821945, 14603261, 12095980, 17545609 and 14 more
- BAD (BCL2 associated agonist of cell death): S75 down; S99 down; S118 down; PMID 20179209, 20736484, 21419810, 12556562, 10926925
- FOXO3 (forkhead box O3): T32 down; PMID 20054340, 20736484
- GSK3A (glycogen synthase kinase 3 alpha): S21 down; PMID 11956225, 20736484
- GSK3B (glycogen synthase kinase 3 beta): S9 down; PMID 11956225, 19004823, 20090934, 20736484
- MAPK3 (mitogen-activated protein kinase 3): T202 down; Y204 down; PMID 15100319, 11959800
- RPS6KB1 (ribosomal protein S6 kinase B1): T412 down; PMID 12807916, 17724079, 20054340, 26755732
- WNK1 (WNK lysine deficient protein kinase 1): T60 down; PMID 16081417, 20736484
